Gfi1 (DataSet_11_052)
Mus musculus, KnockTF

Method: differential expression after knockdown or knockout of a transcription factor or cofactor; direction is not given

Most changed genes, in the source's order (500):
Ptgs2, Lcn2, Cxcl2, Phlda1, Il6, Gbp8, Gpnmb, Il1b, Procr, Ccl5, Csf3, Nxf7, Nfkbiz, Spink5, Cd24a, Serpine1, Myo1f, Rel, S1pr1, Plk2, Cxcl10, Tnf, Clec10a, Ranbp3l, Ier3,
Gstt1, Slc7a11, Ccl3, Ccl4, Isg20, Rgs16, Aqp9, Lif, Mafb, Slc15a3, Cfh, Tmem26, Bmp2, Dusp5, Rsad2, Zc3h12c, Ankrd33b, Nr4a1, A430093F15Rik, Traf1, Tspan13, Pdpn, Fabp5, Scel, Upp1,
Odc1, Ca2, Blnk, Slfn4, Maf, Arg2, Snai2, C3, Ifit2, Zbp1, Cadm1, Id1, Gja1, Hbegf, Rcbtb2, Acot1, Ctla2b, Prokr1, Hspa4l, Trem2, Fosl1, Sorl1, Clec4a2, Tmem171, Smpdl3a,
Dmwd, Afp, Gda, Eva1b, Prkca, Rab11fip1, Dusp8, Stk38l, Pim1, Ms4a6c, Oasl2, Ap1s2, Cerk, Xaf1, Osm, Fbxo15, Prkar2b, Hebp1, Zfp811, Mcf2l, Cth, Micall2, Dusp14, Grap, Clec4a3,
Dleu2, Fam20c, Tnfrsf13b, Tnfrsf9, Socs3, Anpep, Mcoln2, Crip1, St6gal1, Timp2, Trp53inp1, Aoah, Zc3h12a, 6820431F20Rik, Fcgr3, Slfn3, Ms4a6d, Mkx, Fabp3, Gadd45b, Irf7, Cd200r4, Cx3cr1, Osgin2, Fbxo32,
Nr4a2, Zfp36, Pltp, Dusp2, Cd300a, Tifab, Ifit1, Dner, H2-Ob, Csrnp1, Serpini1, Ahr, Gem, Xdh, Mpeg1, Cdk2ap2, L1cam, Gbp7, Egln3, Nr4a3, Ell2, Maff, Ca6, Hpgd, Gbp3,
Slc43a2, Fgd4, Hsh2d, Map3k8, Igf2bp2, Cav2, Cd5, Chst1, Apold1, Ppp1r15a, Bank1, Fabp4, Hfe, Cd28, Cyp4v3, Slc7a8, Lrp8, Osbpl8, Kitl, Crlf2, Clec7a, Cxcl3, Gpr18, Usp18, Ahnak,
Lsp1, C130050O18Rik, Zfp949, Camk1, Pcdh7, Fhit, Ift70b, Ifi204, Ifi44, Armc3, Fgd6, Otub2, Prkar1b, Abtb2, Tfpi, Gas6, Tmem223, Stap1, Eno2, Kdm6b, Cox6a2, Nsd1, Tmeff1, Nfil3, Ktn1,
Brdt, Stk40, Gstt4, Gfi1, Ets2, Tmem51, Gsg1, Kctd6, Dusp1, Bcl2l1, Rnf144b, Nxpe4, Reep6, Flrt2, Vcf2, Per1, Atp6v0d2, P2ry6, Zc4h2, H60c, Atf5, Ehd2, Helz2, Rarb, Tubb2b,
Slfn2, Rilpl1, Chchd10, Ankrd37, Slc6a12, Id2, Lman2, Id3, Dusp16, H2-T24, Ecm1, Ahrr, Asb10, H2-DMa, Myo1d, Rdh9, BC028528, Avil, Pgm2l1, Ca12, Atf3, Serpinf1, Pf4, Zfp809, Tlr13,
Napb, Gfod1, Epn2, Mgst3, Frmd4b, Pmp22, Sik3, Trem3, Arsb, Fgfbp3, Oas3, Dcstamp, Rnf19b, Nid2, Adhfe1, Bscl2, Sulf2, Ifih1, Slc45a3, Ccrl2, Fcna, Akap12, Gpr183, Xpo4, 5031439G07Rik,
Pde4b, Csf2, Lrp11, Dgkg, Dmpk, Ms4a6b, Gsn, Klhl42, Cd109, Cmah, Fblim1, Cldn12, Emp3, Socs2, Calcrl, Tnip1, Rnd1, Cflar, Cd40, Exoc3l4, Ptgir, Gnaq, Igsf6, Srsf1, Tmem38b,
Hexb, Pim2, Serinc4, Egr3, Apobec1, Mettl22, Oasl1, Tgm2, Cox20, Cdkn3, Pou2f2, Cebpa, Tceal8, Mgat2, Icam2, Acp2, Cd274, 6530402F18Rik, Psph, Pip5k1b, Zc3h6, Pvt1, Blvrb, Cdyl2, Fam120c,
Ctnnal1, Rtp4, Micu3, Ccl22, C1ra, Otud1, Klf4, Eeig1, Eif2ak2, Mxd4, Mlkl, Ptgs1, Bcl3, Lrp1, Gamt, Akr1b8, Mpp1, Rab32, Zng1, Tmem71, Cysltr1, Nhsl3, Rab3il1, Gca, Rccd1,
Ap4s1, Anxa4, Srp54b, Galnt4, Rgs10, Ptpn5, Ndst1, Cpd, St3gal1, Dhx58, Ptger2, Dnajc22, Il6st, Slc39a4, Zkscan14, Folr1, Agps, Alox5ap, Crem, Prrg4, Cd93, Cmbl, Ddi2, Ngly1, Notch1,
Nfkbib, Clec4e, Me1, Pitpnm1, Fmn1, 5430416N02Rik, Rhod, Mat2a, Gpr15lg, Fbxl12, Zfp692, Gripap1, Ccr1, Rps6, Igf2r, Ajuba, Add3, Myc, Dennd4c, Tpcn1, Smad6, B3galnt1, Cpt1a, Nrp1, Lekr1,
Setd4, Dnase1l1, Ctso, Slc11a2, Hpgds, Glrx, Ppfia3, Dusp4, Slc43a3, Trim2, Kcnn4, Ca13, Rin2, Ehd1, Sapcd1, Zfp365, Stc2, Smyd3, Tm4sf5, Naaa, Bex6, Ryr1, E330020D12Rik, Sh3bp5, Sp100,
Ift54, Sema4d, Fam13b, Gosr1, Ovca2, Ap1s3, Plagl2, Camkmt, Ggps1, Cast, Cish, Mcur1, Ctsd, Ccr2, Ift70a1, Plek, Lgmn, Akr1b7, Zfp36l2, Fosl2, Hcls1, Lcp2, Serpinb6b, Slc25a33, Cisd2,
Myo1e, AI839979, Basp1, Rwdd4a, Cd83, Fbxw17, Tes, Filip1l, Acap1, Nlrp10, Plin2, Dst, Gdpd1, Slc25a23, Lrrc8c, Dpp7, Tsc22d1, Samsn1, Gstp1, Vamp8, Cry1, Kcne3, Pvr, Raph1, Sgtb,
Abcc1, Serpinc1, Eef2k, Dnajb14, Jag1, Shisa3, Psap, Calhm2, Rhobtb1, 5033406O09Rik, Alox5, Pdgfrb, Adrb2, Tmem176a, Slfn10, Qpct, Chml, Morn2, Sntb2, Chd1l, Man2b1, Pdlim7, Rigi, Ptpro, Daam1
